Gene list: Scd1 KO mouse GSE2926 sample 942
Species: Mus musculus
Database: Enrichr library Gene Perturbations from GEO
Study: GSE2926
Set type: genes differentially expressed after knockdown, knockout, mutation or overexpression of the named gene
Resource: http://www.ncbi.nlm.nih.gov/geo/

Up-regulated or higher (314):
Slc30a1, Tpmt, Slc26a1, Rtraf, Ubl3, Errfi1, Ca8, Chchd10, Hhex, Atp5pf, Cox7c, Ahcy, Uqcrb, Dolpp1, Bhmt2, Sdhd, Rab8a, Prdx1, Aldh2, Gm11353, Cox6a1, Lactb2, Hal, Glud1, Ndufb5,
Chchd3, Ptma, Rps6, Sephs2, Rps12, Slc38a2, Adh4, Npc1, Pigr, Hc, Tram1, Cyp51, Hint1, Qdpr, Cpox, Ube2g1, Esd, Rpl21, Glo1, Atp5f1a, Rab18, Llgl1, Hsd17b12, Hpcal1, Dscaml1,
Pcyox1, Pdia6, Dap, F10, Nckap1, Rplp1, Amy1, Cp, Atp5c1-ps, Hsd17b10, Morf4l1, Furin, Prdx6, Serpind1, Gpi1, Ctsl, Ubqln1, Tdo2, B2m, Akr1a1, Ldha, Selenbp1, Dynlt1c, Psma3, Cfh,
Rpl12-ps1, Cfhr4, Il2rg, Phgdh, H6pd, Cyp7b1, Rnase4, Slc27a5, Elovl5, Atp5f1e, Mup7, Man2b1, Mcfd2, C4bp, Polr2f, Angptl4, Hp, Atp5mk, Rrbp1, Cox7b, Psmb3, Rpl23a, Aldh9a1, Ndufb9, Cdo1,
Inhca, Retreg1, Uox, Fdft1, Bri3, Hsd3b3, Mgst1, Uqcr10, Serpina3n, Nnmt, Marchf6, Cyp2f2, Pcbd1, Acot1, Cyp4a14, Ces3a, Emp2, Ugt2b5, Lrg1, Ube2k, Klf2, Hgd, Fermt2, Ybx1, Adh5,
F2, Clu, Uqcrq, Cyp4a32, Pgrmc1, Agxt, Rplp0, Nfib, Cyp8b1, Foxh1, GM19491, Tat, Tmed7, Slc38a4, Itm2b, H2bc4, Nutf2, Uqcrh, Azgp1, Slc25a47, Sprr2b, Dusp1, Otc, Rpl37, Ttr,
Ndufa13, Gng5, Mug1, Mt2, Rps15a, F5, Ssr3, Psma2, Calm3, Psma6, Rpl34, Fkbp4, Rpl22l1, C9, Idi1, Ndfip1, Rps23, Cyb5a, Ugdh, Pon1, Pttg1ip, Avpr1a, Slc10a1, Cox6c, Mup5,
Cyp4a10, Cyp1a2, Grhpr, Dcaf11, Mpc2, Bckdhb, H3f3a, Igfbp1, Hsd17b4, Ccng2, Slc6a13, Ppib, F9, Rdx, Apob, Hcn3, Rps18-ps6, Ccdc186, Chpt1, Oat, Ang, Aldob, Hsd3b4, Rpl13, Pnrc1,
Lonp2, Cyp2c70, Terf1, Ercc1, Cd276, Slc27a2, Uqcr11, Pxmp2, Rsrp1, Acadm, Lypla1, Pdcd4, Rpl5, Nt5dc2, Aldh1a1, Mir686, Ddt, Tmed10, Lamp2, Ugt1a10, Cfhr2, Fdps, Sec61g, Pcbp1, Cebpb,
Pabpc1, Orm1, Gm4354, Gjb1, Cd164, Cxcl1, Aldh7a1, Abcd3, Sox5, Pdia3, Dstn, Serpina3k, Kyat3, Rida, Skp1, Acsl1, Hsd11b1, Sult1a1, Erbb3, Apoh, Slc25a39, Man2a1, Pah, Cyp2c38, Eif3c,
Fah, Rgn, Dnaaf10, Aadac, Tpi1, Ethe1, Cfhr1, Fkbp2, Hk1, Serpinf2, Vmp1, Scp2, Ddit4, Bhmt, Psmc6, Csprs, Hibadh, Mup4, Fxyd7, Cops6, Timm23, Nfkbia, Btg1, Ghr, Cfi,
Dmgdh, Rps11, Arf1, Adk, Gstp1, Mup2, Fzd2, Hsd3b5, Cyc1, Phyh, Zfp36, Gstt1, Edf1, Rps10, Hspbp1, Gnas, Ftl1-ps2, Ndrg2, Elovl2, Hsd17b11, Serp1, Cyp17a1, Ddah2, Slc25a15, Igfbp2,
Comt, Cycs, Cyp2a12, Rpn2, Dld, Cpt2, Hrg, Asl, Gc, Vkorc1, Serpinf1, Slc35b1, Hmgcs1, AI506816

Down-regulated or lower (286):
Psapl1, Atf4, Aamdc, Gstm1, H2af-ps2, Ubb, Adipor2, Apoa4, Vps29, Cog5, Cyp2d26, Ppp2r1a, Tubg1, Rpl14, AW112010, Traip, Laptm5, Pdlim1, St3gal4, Sh2d1b1, Krt81, Bag3, Ptpn9, Ndufa7, Jund,
Inpp5j, Sec23b, Eef2, Rhog, Batf, Hspa5, Sult3a1, Cdkn3, Mknk2, Cyp3a16, Alad, Traf2, Cd4, Ppp1r18, Nrbp1, Htr3a, Myl6, Hao2, Sh2d2a, Cdh3, Csf1r-ps, Bcap31, H2-T13, Hspa8, Plin2,
Tpm3, Pcid2, Srebf1, Apoc1, Serping1, Ahsg, Hsph1, Sdhaf1, Onecut1, C1qc, Fscn1, Mbl2, Slc67a1, Hba-a1, Lrpap1, Cps1, Gjb2, Fgg, Rad51ap1, Fasn, Ces1g, Bmp7, Mrpl3, Dctn5, Sox13,
Atox1, Macroh2a1, Cmtm7, Zc3h3, H2-Eb1, Ppp1r15b, Prodh2, Pold4, Ncf2, Serpina1b, Galr3, Krtap5-1, Eif2a, Ring1, Sigmar1, Tspyl1, Dnajb9, Foxa2, C1qb, Manf, Slfn2, Krtap13, Tomm34, LOC100043921, Acaa1b,
Pick1, Etfb, Tapbp, Vax1, Gpr12, Or13j1, Pcdha12, Ddr2, Sult2a2, Tspan4, Aopep, Gtf2f2, Usf1, Apoa5, Cyp2a5, Col9a1, Th, Lig3, Cyp2b13, Orm2, Crhr2, Sox18, C80678, Egr2, Hamp,
Zap70, Pgls, Hspa1b, Rasgrp2, Tmem250, Gm2889, Fga, Serpina6, Psme2, Txnl4a, Ghrh, Gsta3, Mtch1, Csrp2, Padi2, Gpn3, Cyp2d12, C1galt1c1, Irf4, Apoa1, Tsg101, Mrpl39, Hopx, Slc25a20, Ces1d,
Zfp36l1, Serpinc1, Ift88, Tmed9, Serpina1a, Zfpm1, Igkv4-68, Ints5, Fkbp8, Atf6b, Stard10, Kng1, Slc6a20b, H2-T22, Pex7, Cd74, Tspan31, Vps51, Calca, Cebpa, Scd1, Acaa2, Gck, Ly6e, Prkcsh,
Irag2, Fmo3, Cflar, Hpx, Dda1, Zwint, Epn1, Ndufb10, Rpl41, Sec16a, Zfp14, Hgs, Avil, Rela, Reep6, Camp, Bmp15, Mst1, Art5, Lat, Git1, Mea1, Asprv1, Wdr6, Ube2s,
Psd, Tha1, Tsc22d4, Rbfox2, Ptprr, Iglc2, Sema6a, Psmd9, Dync1i1, Inmt, H2-Aa, Ambp, Ubn1, Dmtn, Serpina1e, 5430421N21RIK, Cish, Tubb2a, Clec11a, Nfil3, Pgm2, Id2, Pold2, Rps28, Wfdc21,
Hadhb, Mark3, H2-Q7, S100a13, AA589418, H2-K1, Aamp, Itpk1, H2-Pa, Senp3, Plat, Atp2a2, Gamt, Rhpn1, Xbp1, Sox7, Prlr, Eif4enif1, Tgtp1, Cyp2c67, Upk2, Alb, Serpina1c, Rpl19, H2-D1,
Bmp10, Gnb2, Kif22, Ppp2r5d, Mmp7, Alas1, Grin1, Ypel3, Mgat1, Ly6a, LOC674800, Ubr4, Id3, Ppp4c, Luc7l, Htt, Hcn2, Dhrs1, Irgm2, Abcc3, Efnb3, Ncor2, Cyp3a11, Rps6ka1, Krt1,
Ankrd10, Eif3l, Herpud1, Eci1, Rps13, Actg1, Smoc1, Tsku, Gp9, Pcp2, Znfx1
